Gene list: MCF7 MK-0752 100NM 24H
Species: Homo sapiens
Database: Enrichr library Sciplex Drug Perturbation Signatures 2025
Set type: genes differentially expressed after treatment with a drug or compound
Resource: https://jaspar.elixir.no/

Up-regulated or higher (499):
FOCAD ACADVL AK3 YTHDF1 AAK1 KAZN ATP5F1A DMWD BAZ2A STAT3 SMC4 ASS1 RABEP1 MAP4K5 PLCXD3 MLPH COG4 EEIG1 DDX3X MYO9A GPSM2 SIPA1L3 PPP1R13B RTL8C INTS3
MUC16 ATP8B1 RPUSD3 ACSL3 COXFA4 ANKRD17 SOCS4 CC2D1A CELSR2 SCRN1 TRPM7 ABAT MUSK ANKRD11 PHTF2 ZZEF1 TMEM44 CCND1 COX5B PPP6R1 CDC73 SCFD1 SMIM14 SLC30A5 ANKRD13D
GATA3 CD2AP BCLAF3 ADAR SULF2 NOP14 CHMP1A TENM3 HSP90AA1 MVD SYT10 FAM120AOS RO60 DHTKD1 PTMA MYO16 RABGAP1L RAD21 ROBO1 CDC42BPB AGR2 FTH1 RASSF8 ROCK1 THEM6
TXNIP SLC38A1 PGCKA1 ITPRID2 NECTIN1 RERG INO80 PKM COL4A5 LCMT1 TOB1 HMGB1 SOS2 TCERG1 EEF1A2 SETD2 ZNF91 AURKA VPS9D1 CRK KPNB1 ERMP1 AFDN TRIM28 SLC7A2
CCSER2 SCAI PAPSS2 JMJD8 TAOK1 EPB41L1 SPIRE1 SARAF PCDHB16 YAP1 SPINT1 TRIM37 HNRNPR HSPA9 SLC12A2 CUTA ARMC8 NCKAP5 BMP4 HRNR PTBP1 TFF3 UGCG UBE2I SMC3
ITM2B KANK2 ASPH NFAT5 CMBL GNGT1 SLC71A2 ARID4B CXXC5 EIF2AK1 LRRFIP1 CENPE HECTD1 CTSD CCDC186 HDGF STIP1 BCAS1 CSNK1D KRT10 RAB11FIP1 PARD6B PTPRF UBC CHD9
DST MTHFD2 DHCR7 MED13L SBNO2 UGDH RNF213 EEF2 VPS26C MDGA2 SRRM2 SEPTIN11 ANXA5 RGS6 XBP1 PACS1 USP22 VKORC1 DIDO1 NRG3 ARHGDIA UBE2G1 GREB1 HMGCS1 SLCO3A1
OSBPL9 IER3 OPN3 ITPR2 ACSS2 SLC35D1 TAOK3 SCD MAP3K1 MAPK6 RHOD SHISA5 ABCA12 CALCR SENP5 USP32 ATP5MC3 DSPP UBE2Z CHFR TACSTD2 MRPL20 LTBP1 PPP1R12B KIAA1191
STOM PREX1 MIB1 TOP2A ZMIZ1 EHBP1 TIMP1 EIF4G3 NUP153 RPL31 SH3BP5 RPRD2 RPL7L1 RAPH1 METTL16 STARD10 EPHA7 TFF1 SEC62 CSDE1 DNAJC3 MED13 MYO5C KRT18 PLXDC2
PRELID3B PPM1H ARRDC1 THSD4 PERP RHOT1 ARFGEF3 NRCAM ARPC1B SLC38A2 REEP5 HMGN1 ELOVL2 COX8A ESR1 GOLGB1 DPP9 BBS4 SPINT2 HMCN1 FIGN WAPL RANBP9 CRKL UBN1
VPS72 RALGAPA1 KPNA4 INTS7 FOXA1 ELP2 TNFRSF11B GAN ASCC1 NPLOC4 CCDC83 RDH11 YWHAB FBXO45 FNDC3A PLCB4 MAZ ADSS2 RDX DDX24 EFCAB14 NUCB2 HSPA5 NRP1 BCAS3
SNX17 THRB SECISBP2L ULK1 SULT2B1 TPT1 COQ10B RMI1 BICD1 ZBTB7A SAMD1 APOD CLTC RPS27L PAPOLA ARF1 ATXN7L3B SLC6A14 NAA16 COMMD1 FASN PLS1 UBR3 CTDSPL MAST4
TBC1D9B SET HSP90AB1 AFF1 MEF2A XRN1 NAA25 STARD13 PKIB NUCKS1 CNOT6 ZNF652 ANAPC11 FAM199X SF3B1 CLU SLC4A10 SQLE CDPF1 MACF1 CDT1 NAALADL2 EVL MYL12B SLC44A1
RACK1 PCYOX1 OSGIN2 TNRC18 SLC19A2 ZNF106 RORA ACTG1 JAK1 CAPN8 IER2 QSER1 MYOF CMTM8 SLC39A6 ARHGAP21 INPP5K KMT2A DCPH1 KTN1 KRT8 MAST2 LGALS3 ITSN1 MAP2K5
DNMBP PCDH7 PTMS SYNE2 PRDM10 PTBP2 SSR3 STAG2 NAV3 NCAM2 BASP1 STXBP5 SLC25A1 CALM1 LAMP2 PFN1 ATP6V1A SDK1 MACROD2 STMN3 FBP1 XRCC5 PPP2R5C LRRC58 TXNRD1
ATAD1 ORAI1 TSGA10 EPS8 RBM10 USP1 MAP3K20 SAP130 DIAPH1 PLD3 KMT2E MBNL1 HSCB HSPA8 CARHSP1 TSPAN13 STC2 GATAD2B TAF3 WDFY3 CSNK2A2 CERS2 MAN2A1 CST3 FXYD3
PRSS23 RB1CC1 TALDO1 ATP6V1G1 UBL4A GLCCI1 MAPK1IP1L TNRC6C RUFY2 PHACTR2 INF2 GULP1 TMEM18 MYCBP2 GLUL TAPBP INSIG1 S100A6 SORT1 TUBGCP4 E2F7 PTPN1 DEK VEPH1 IPPK
GGCX H2BC5 ALCAM HIVEP3 KRT19 PPIB SMARCC2 LARP4B ZMYM4 TRIM25 IGFBP4 MSI2 SCYL2 PPIF CLSTN2 PPDPF BCLAF1 H1-10 MDM2 COG5 SEC24C RSL24D1 MCRS1 DCAF7 RUNX1
AKAP8 AKT1 RHBDD1 RHOBTB3 GDE1 TMPRSS4 PSMA4 SHC4 BCL2L1 CCDC6 TLE5 SLC12A9 HIP1 ANKS1B PIK3R1 LMAN1 ARPC5 ZNF675 NPC2 TNKS2 NPNT MAGI3 YY1 GNAS UBXN4
IFT54 MOGAT1 KIF14 TAC4 MUC5B NLK ATP2A3 HELLS TMEM64 SPTSSB MON2 ARTN GPR137C ATMIN MYBL1 KIF21A NHERF1 JARID2 MLEC MGP DICER1 PRRC2C CYB5R3 CORO1B

Down-regulated or lower (499):
ZBTB35, UBE2B, MTO1, CELSR1, DOCK6, PODXL2, RPL28, EMP2, RPL29, SNX14, MACO1, TMEM245, ALMS1, FBXO11, MARK3, SMG6, SACK1B, MED27, ADNP, ASTN2, DAAM1, RAB7A, CCT3, MRTFA, RPLP0,
ANXA4, ATP9A, MKI67, RNF24, RAB6A, UBB, MCCC2, ZC3H14, PAWR, TEX2, ATIC, BLTP2, AKAP1, SMURF2, PRKD2, GALNT3, TMEM150C, ASXL2, PARK7, NOTCH2, BMPR2, CLASP1, RBM47, SLC22A23, SKIL,
N4BP2L2, SEMA3C, SPIDR, PDXK, USP3, SASH1, NINL, RPL18, JMJD1C, RPS9, FLNB, TSEN2, DDX42, BLZF1, COL18A1, SLC4A7, CTPS2, VPS8, RNF149, FNBP1, RNF130, UQCRC1, GPRC5A, RPL18A, PWP1,
KIAA1671, PHIP, NEBL, JUP, ZNF331, TOPBP1, SSR2, SRPK1, GPBP1, RPS2, DENR, KDM4C, POLK, BRIP1, RPL30, GON4L, KDELR2, NDUFAF6, HOOK2, RPS11, FIS1, WWC1, CENPF, CCNF, TSC22D2,
JUN, SND1, GTF2IRD1, CSE1L, INTS2, TMEM65, CAPZB, LSM14A, SRGAP2, ADGRV1, ABL2, SEC11A, RPL37, GFRA1, PIP4K2A, CD151, MARCHF1, FAM174B, CTBP2, LOC102724023, ENO1, FUS, SYT12, SFTPA2, PPP2R3C,
MRPL4, GNA12, RPLP2, ABR, IGF1R, ATG4B, RPS6KA5, KPNA3, RAD51B, SIDT1, RPL27, COPE, XPO4, HDLBP, CADPS2, CLIC4, PSEN1, THBS1, CRIM1, MAPKAPK2, CLIP1, MTPN, UBR5, CTNND2, DIAPH3,
CHLSN, CD81, RPS17, DNAJC5, NPAS3, PUM1, CMIP, NPEPPS, ITGB1, NCOA1, SNX27, SLC24A3, ABL1, VMP1, RPS3, TET3, LRP1B, IRF3, SDC1, RC3H1, RPL14, LARGE1, PLEC, DYNC1H1, PPIA,
RPLP1, ARSG, SETD1B, ULK4, SNX6, CANX, MTHFD1L, LITAF, QKI, PCNX2, STRBP, PIGL, DNAJB6, CDYL, SRSF7, WWOX, CHD1, GSN, UBTF, RPL10A, ITGB6, RPL8, SUPT16H, RTN4, MYH9,
PIP5K1A, PIEZO1, RPS21, TRAP1, TMCC1, SERPINA3, PPP4R3A, MARK2, ABCC5, UBA2, VSIG10, IFI6, S100A10, FANCA, RAN, PITPNB, RPL37A, AMZ1, RMND1, MIDEAS, SUMF1, AP3D1, TBL1X, TASOR2, CRIP2,
PDZRN3, RBM39, PRMT7, ARHGAP10, FRYL, DNAAF9, RCOR1, MAGED2, EPS15L1, SOX4, ACBD6, POTEF, SRSF4, ELOF1, GSE1, ZNF292, RPS18, POGZ, VARS1, ZMYM2, NSD2, TAMM41, GALC, DOCK4, MRPS25,
SH3RF1, CPA6, CYRIB, SIL1, KMT5B, NUP98, NUMB, PI4KA, LAPTM4A, MGAT5, TUBD1, GALNT10, HS6ST3, NHS, KDM2B, ZC3H15, CCT2, LPP, NECTIN2, HEATR5B, SHROOM2, PCSK6, SETDB1, HEATR6, MAPK8,
YWHAZ, DCAF10, UBE2H, UBE2E1, UBE2D3, TTLL10, UBE2E2, PRPF3, TPM4, ARID1B, COP1, SERINC5, RPL12, METAP2, SLC25A25, UBE2D2, AOPEP, RHOA, PARD3, TMPO, MBD5, THOC7, GCN1, BCAS2, SHANK2,
STAU1, HSDL2, MRPL13, PPP3CA, DDX6, CSTF3, SLC39A11, BTN3A3, HIF1A, ARFGEF2, NDUFS1, CHCHD3, EIF3B, HELZ, ANKRD28, AUTS2, RPS6KB1, EYA2, NCOA3, TANC2, MYO1D, TSC22D1, ZFAND3, MPHOSPH9, PCLO,
DENND4A, TPM3, ANK3, RPS14, GRHL2, KDM5B, ASPM, RBM3, UBE2K, RPL35A, IRS1, LRIF1, HNRNPC, DDX17, DOCK1, RNF216, YWHAE, BSG, RHPN2, RPL7A, PACSIN2, SOS1, RPL15, ADIPOR2, GNB1,
GTF2I, NPDC1, HADHA, THADA, PAN3, NF1, PABPC1, ESRP1, MAP7, HECTD4, EHMT1, APBB2, MYO10, LMX1B, MLLT10, TRPS1, TRIM33, KRCC1, CACNG4, CSPP1, CENPN, ARB2A, SKA2, CCSER1, OSBPL1A,
ELF2, SERINC1, ZMYND8, ATG10, CREB1, ZDHHC7, B4GALT1, PITPNC1, YLPM1, N4BP3, PPP4R1, RABL6, FRMD5, SMARCC1, EIPR1, MAU2, APP, BAZ2B, BCAS4, NIN, INPP4B, UBR2, IFITM3, SLC9A7, APPBP2,
GIT2, BZW2, VKORC1L1, YWHAG, ARHGAP26, TSC2, PUS7, TRMT2B, FLNA, CAPZA1, TPD52, WWP1, HSPB1, TEAD1, PTGES3, KDM3B, RPS19, RPL32, SMCHD1, FOXO3, TRIM27, NCOA2, FOXK1, SHPRH, FBXW4,
GPATCH8, PRKCE, MRTFB, PFKFB3, EXOC6B, TASP1, TCF7L2, ORC5, FAM120C, SCUBE2, MDM4, CNKSR3, DLGAP3, FAM13B, IP6K2, TENT2, AGPAT2, UNK, NDUFV3, PMEPA1, VTI1A, EMC3, SMG1, WWC3, MALRD1,
ATXN1, RMND5B, LUZP1, ACAP2, RPL3, RERE, KDM7A, PPIG, FKBP3, HEATR1, ADPGK, ECPAS, PTPN3, CLDN4, SMURF1, FANCL, PRKCSH, ARL15, LLGL2, MNAT1, EXOC4, CACNA1C, SRPK2, RPL7, ITGA2,
TLK2, IMMP2L, PPM1G, NOP58, YEATS2, PSMB1, SYCP2, TPD52L2, LRBA, PRKDC, BRCA1, ANKS1A, CFAP44, ESYT1, BMP7, TNPO2, RPS25, CARMIL1, LDLRAD4, PBX1, FNBP4, CCT5, DLGAP4, PPME1
